Set: Stiripentol
Species: Homo sapiens
Database: Enrichr library Proteomics Drug Atlas 2023
Set type: proteins whose abundance changes after treatment with a compound
Resource: https://www.nature.com/articles/s41587-022-01539-0

Up-regulated or higher (145):
ABCB11 ABCC9 ABTB2 ACD ACTBL2 ALKBH7 ANGPTL4 ARNT2 ASXL2 ATG4D AZGP1 BMPR2 BRWD3 CCDC170 CDKN1B CDR2 CELSR3 CEP68 CMPK2 CNIH4 COL2A1 COL6A6 CREG1 CXXC5 DCBLD1
DCDC1 DHRS2 DNAH5 DNAH8 DUSP7 E2F8 EID2 EMP3 EPHA4 ESYT2 FBXW5 FUT1 GALNT5 GATA6 GTF2A1 GUK1 HAL HMBOX1 HTT HYAL2 ICAM5 IFI30 INO80D INVS KDM2B
KDM5B KMT2E LRFN3 LSM3 LYSMD1 MAGEF1 MED31 MFSD8 MIEN1 MLXIPL MRFAP1 MTHFD2L MTRF1 MYBL2 NCOA1 NEIL1 NKAPD1 NME6 NOLC1 NPEPL1 NRP1 OBSL1 OSGIN2 OTULIN PACRGL
PARD6A PARP16 PDE5A PHLPP1 PIK3CD PIM3 PIP PISD PITX1 PLPP6 POLE4 POLQ POLR2I PPTC7 PRAME PRG4 PRSS23 PXYLP1 RABEP2 RALGAPA2 RBPJL RCOR2 RHBDF1 RHOD RIPK4
RWDD2B SBSN SH3YL1 SLC12A4 SLC22A5 SLC25A39 SLC30A3 SLC38A1 SLC39A7 SLC6A17 STARD13 STK36 SUPT7L TAF3 TASP1 TIMM10 TMEM160 TMEM186 TMEM208 TMUB1 TNFAIP3 TNK2 TTLL4 TTLL5 TUB
TXNDC11 UBE2B UBL3 VDR VIM WHR1 YIF1B ZBTB5 ZDHHC6 ZFHX4 ZNF12 ZNF205 ZNF267 ZNF428 ZNF57 ZNF746 ZNF777 ZNF823 ZNF91 ZXDC

Down-regulated or lower (145):
SRSF8 PNKD WDR54 ZNF250 ARSD NDFIP1 FAM53C KSR2 TVP23C B4GALT5 MED29 DCTD SFI1 ATAT1 GPN2 SPTBN5 BCL2L12 MSMO1 FKBPL SNRPC PHF1 SLC35C1 TEP1 DPP4 BBS10
HIPK1 ING2 MTX2 SF1 LETMD1 FAT2 RIC8B TMEM39B ARGLU1 RANBP17 CCDC32 ARHGAP42 BSDC1 ANKRD22 ARL8A CYB5R2 PDK1 CD58 TSC22D2 MADD PLEK2 TMEM63A RNF130 DES NARS2
LAMA2 PRSS12 TOP1MT ZBTB7A RUFY3 IFIH1 SLC41A3 CCAR2 RNF223 MYPOP MRI1 TECPR1 TNFAIP1 ARL15 TMUB2 USP25 POMT1 NECAB3 PDE9A SEZ6L2 VMA21 YIPF6 TM7SF3 RARA FSD1L
INPP5J MMP15 TUBD1 MVB12B ENPP5 SNTB1 ZNF740 SLC25A52 PCGF5 EMC10 ZNF268 MEF2A GAS6 DMAC2 ZNF195 BBS9 COX15 FAM221A MEGF8 TMEM106B COMMD2 AP1S3 PIGO FBXO42 CAMKMT
ZNF100 CDK18 HERC3 TMEM120A METAP1D ASNSD1 POC1A SRD5A3 ZNF236 MYOM2 VPS54 UNC93B1 TOR2A MDP1 PPP4R4 FBXO4 PTOV1 LYST FOXP1 OGFOD2 MAU2 TMEM87B OSMR ATL1 VASN
LAMP2 POT1 AOC1 CYB561 SLC6A8 RAB43 FBXW8 ADSS1 COMMD1 PLA2G15 NPHP4 TRMT2B TREX1 UBE2J2 TEAD2 HNF4A SMIM19 IL6ST HS6ST1 ZNF587B
